2,3-dimethoxy-1,4-naphtoquinone (DMNQ) 3136 human GSE39843 sample 3681
Homo sapiens, Enrichr library Drug Perturbations from GEO

Study: GSE39843
Set type: genes differentially expressed after treatment with a drug or compound
Resource: http://www.ncbi.nlm.nih.gov/geo/

Up-regulated or higher (277):
ABCC1, ABHD3, ABLIM1, ACAT2, ACTR3C, ADM, ADORA2B, AGO2, AIFM2, AKIRIN2, AKR1B1, AKR1B10, AKR1C1, AKR1C2, AKR1C3, AKR1C4, ANGPTL4, ANKRD37, ANXA10, ARTN, ASAP2, ASB2, ATF3, ATF4, B3GNT5,
BCL2A1, BLMH, CABYR, CBR1, CBR3, CDH6, CDR2L, CEBPG, CH25H, CHAC1, CHAC2, CLK1, COA6, COTL1, CRELD2, CTH, CUTC, CYP4F11, CYP4F2, CYP4F3, CYP51A1, CYSTM1, DDIT3, DDX21, DENND11,
DESI1, DHCR7, DLEU2, DNAJB11, DNAJB4, DNAJB6, DNTTIP2, DRAP1, DUSP5, E2F6, EDN2, EGLN3, EMC3-AS1, ERVMER34-1, EXO1, FADS1, FAM107B, FAM110C, FAM169A, FAM219A, FAM47E, FBXO30, FECH, FEM1C, FGFBP1,
FLJ45482, FLVCR1, FOSL1, FSCN1, FTL, G6PD, GABARAPL1, GABARAPL3, GADD45G, GARS1, GBP6, GCLC, GCLM, GCNT2, GDF15, GEM, GFPT1, GK3, GLA, GPAT2, GPAT3, GPX2, GRPEL2, GSR, GULP1,
HHEX, HILPDA, HIVEP1, HKDC1, HMGCS1, HMOX1, HORMAD1, HPCAL1, HS3ST1, HSPA5, HSPA6, HTATSF1P2, ID2B, IFRD1, IGFBP3, IL36G, IL6R, INSIG1, KCTD9, KEAP1, KLHL21, KRABD4, KYNU, L3HYPDH, LAMB3,
LAMC2, LINC00304, LIPG, LOC100288985, LOC100506935, LOC100507328, LOC286052, LOC401068, LOC729680, LONRF3, LRP4, LRP8, LRRC4, LRRC8E, LYAR, LYN, MAFG, MANF, ME1, MEST, MGAT4B, MICA, MICB, MIMS1, MOB3C,
MSMO1, MTHFD2, MVD, MXD1, NAMPT, NCEH1, NCF2, NCR3LG1, NDRG1, NFKBIE, NFXL1, NMRAL2P, NOD2, NOL3, NPIPB5, NQO1, NQO2, NRCAM, NRIP3, NWD2, ODC1, OSGIN1, OXSR1, PALS2, PDK1,
PFKFB3, PIR, PLAU, PLAUR, PLEC, PLEK2, PNLIPRP3, PNP, POFUT4, POPDC3, PPARG, PPCDC, PPIF, PPP1R15A, PPP3R1, PRDM1, PRKX, PROCR, PSAT1, PSD4, PTGR1, PUS1, RAB15, RAD51L3-RFFL, RAP2B,
RASSF3, RESF1, RGS20, RIT1, RLF, RNF24, RORA, S100A10, S1PR3, SACS, SCD, SCGB3A1, SDCBP2, SDF2L1, SESN2, SFN, SGPP2, SH3BP5, SH3TC1, SLC12A8, SLC25A33, SLC2A1, SLC36A4, SLC3A2, SLC40A1,
SLC48A1, SLC7A1, SLC7A11, SOX9, SPESP1, SPHK1, SPRED1, SPSB1, SQLE, SQSTM1, SRXN1, STC2, STK10, STX11, STYK1, TAF1A, TBC1D7, TCIM, TDP2, TENT5A, TFRC, THEMIS2, TICAM1, TKT, TMCC3,
TNFRSF10A, TNFSF9, TNNC1, TP53BP2, TRIB2, TRIB3, TRIM16, TTC22, TXNRD1, UGDH, UGT1A10, UGT1A4, UNKL, UPP1, VEGFA, VLDLR, XIST, ZFAND2A, ZFP69B, ZNF165, ZNF229, ZNF286B, ZNF322P1, ZNF469, ZNF823,
ZNF83, ZRSR2P1

Down-regulated or lower (322):
CHI3L1, HSD11B2, PCDH18, SELENOP, TMEM187, PLAC8, KLK5, BBOX1, ERP27, DDIT4L, CYB5D2, VSTM2L, DUOX2, H2BC10, PRICKLE1, CERS3, LOC100506979, ST6GALNAC2, GBP1, DAPL1, H2AC14, LIMK2, TRANK1, CASTOR1, FNBP1L,
APOB, MX2, IRX3, LGALS7B, PDK4, BLNK, KRTDAP, RASGRP1, LOC729839, H2AC7, H2BC7, SLC2A10, ANGPT1, KLHDC8B, H2BC9, H4C8, ST6GALNAC1, CCN1, CAB39L, HSD17B2, CEL, PEX1, ATOH8, GNAI1, PROS1,
SPRR1B, TNFAIP6, IL1R2, CARD18, PIP, KLK8, DAPK1, CYP2A7, FCGRT, PPM1K, TLR5, CXCL1, TCF4, MRPS14, VTCN1, ZNF488, ING4, MMACHC, TGFB2, SLC16A9, IFI6, RIPOR2, FLRT3, BCAR4, RGL1,
PAN2, GOLGA1, STEAP4, CXADR, RERG, RFXAP, HCAR3, H3C10, TMC5, TGFBR2, EID3, PLPP3, SPRR3, CXXC5, IFIT2, MCEE, RGS2, RHCG, CNTN3, SPARC, CREB3L4, HEG1, GREM1, CYP4B1, SLC16A14,
KRT13, GRHL2, BMF, COBL, TMPRSS11D, H2BC12L, CGN, PRR15L, COL1A2, SAXO6, CLIC3, H2AC11, CYP2C18, H2BC12, NEURL1B, GLUL, PRKAR2B, PLEKHH1, H2AC6, CXCL11, GHR, OSR2, SBSN, OR7E14P, TNFSF10,
KLHL24, KLK6, PLPP1, MAML2, TTC8, DUSP2, KLHDC2, CTSO, MOB3B, FIBIN, KRT10, SASH1, KLK7, NR4A2, HPGD, SLCO4C1, SLC34A2, LOC100507239, KRT24, BCL11A, ETFRF1, EPHA4, CETN3, H2AC19, SIDT1,
BTN3A3, CYP2B6, DDX60, RIPK4, S100A12, BTN3A2, ZBTB16, GCNT1, F8, PDCD4, TMEM107, SLC25A20, IKZF2, DKK1, ID3, H2BC6, H2BC21, PXMP4, KRT1, EPB41L4A, SPINK5, KLK11, CLEC2B, VSNL1, AOX1,
EPSTI1, HP1BP3, USP30, CHP2, TXNIP, MLPH, DHRS2, RNF128, LOC100507516, CPE, VAV3, IRF1, CLCA2, S100A9, PPM1L, IER5, AOC1, CTBS, GET1, RHOBTB3, TIGD2, H2BC8, PTGFR, CRYAB, PRIMPOL,
CLDN8, LYPD1, PDGFC, ACE2, OSGEPL1, GNE, SPAG4, TTYH1, SLC39A2, ATG4C, SFRP1, OASL, LOC100507025, GRAMD2A, ANKRD35, FMOD, MLLT3, MUC15, ACP3, PSRC1, PRSS23, SAMHD1, SYTL5, CLIC6, FMO2,
SGK1, KLRC1, MMP7, LRIG3, ARRDC4, CCN2, ZFYVE26, CD14, SPRR1A, PIK3C2B, XKRX, STK39, TMPRSS11E, AMOTL2, CLCA4, DUSP6, FOS, PLSCR4, GRAMD1C, H2BC5, CD36, CAPNS2, TRIM6, AZGP1, CLTRN,
MAP3K5, ATP12A, ATP10B, OSCP1, LOC283357, IP6K3, DSC2, ENC1, PSCA, HP, SLC9A8, ANKRA2, HMMR, H2BC4, S100A7, TENT5B, CRNN, ZBTB4, ID2, KCNJ16, MMP3, FGG, CCDC80, KRT15, GBP2,
GUCY1B1, LOC100509635, SP110, LPAR6, MEIS1, KRT80, MAB21L4, ST3GAL5, TBCCD1, IFIT1, ALDH3B2, OLFM4, TNFSF13B, TFCP2L1, SLC60A1, NUAK2, PBX1, CXCL10, MSMB, LOC100506834, ECM1, DTX4, STX19, ANOS1, EGR3,
GPR15LG, RBL2, ISG15, IL33, PSMG3-AS1, TCN1, LOC100129550, OGFRL1, CTDSP1, WFDC12, CDC42EP3, PIK3R3, STOM, CYP2A6, IL20RB, MAL, GDPD1, EGR2, IL20RA, SHROOM2, AIM2, RSPO3
